# 1-NITRONAPHTHALENE

Organism: Homo sapiens
Source: Enrichr library LINCS L1000 Chem Pert Consensus Sigs
Set type: genes differentially expressed after treatment with a drug or compound
Resource: https://maayanlab.cloud/sigcom-lincs/#/Download

Up-regulated or higher (248):
A2M, ABCC5, ABCD3, ABCG1, ACAA2, ACTA2, ACTG2, AHR, AKR1C3, ALDH1A1, ALDOB, ALG5, ANGPT2, ANXA4, AP2M1, ARHGEF10L, ASPM, BACE2, BAD, BAG2, BCAP31, BCAS2, BCAS3, BEX1, BTBD3,
CA12, CADM1, CALB1, CAST, CCL13, CCL20, CCNA2, CCNB1, CCNB2, CD14, CD163, CD209, CD36, CDK1, CDKN2C, CDKN3, CEBPA, CETN2, CFH, CHEK1, CHGA, CHGB, CHN1, CHST2, CKAP2,
CLDN10, CNN1, COG2, COL15A1, COL3A1, CPVL, CREB1, CSRP2, CTBP2, CXCL14, CXCL5, CYP1B1, DEF8, DEK, DHDDS, DLC1, DLD, DLGAP5, DMAC2L, DNAJB6, DPYD, DYNLT1, DYRK3, EIF1B, EIF4E2,
ELOVL2, EMC3, EXOSC4, F2RL1, FASTKD3, FBXO5, FGFR2, FGFR3, FGR, FKBP1B, FOXC1, FZD6, GAS1, GGH, GJA1, GMDS, GMFG, GMNN, GPC3, GPM6B, GPX3, GTSE1, HDAC1, HELLS, HEY1,
HMGN3, HMMR, HOPX, HOXB2, HOXB6, HSD17B2, ICAM2, ID1, ID2, ID3, IDE, IFRD2, IGF2BP3, INPP5A, IPO13, ITGAE, IVNS1ABP, KDM5D, KIF11, KIF20A, KIF23, KYNU, L1CAM, LAGE3, LAMA4,
LPL, LTF, LUM, LXN, LYPD1, MAOA, MCCC1, MCOLN1, MECOM, MEIS1, MGP, MINPP1, MMP7, MOAP1, MPZL2, MS4A4A, MT3, MYH10, NEFM, NID1, NOTCH3, NPTX2, NR2F1, NREP, NSDHL,
NUSAP1, OIP5, OLFM1, PALMD, PARVB, PAX6, PBK, PCLAF, PCP4, PCSK1, PCSK1N, PDGFRL, PDZK1, PDZRN3, PECR, PEG10, PEPD, PIP5K1B, PIR, PLCB1, PLEKHO1, PLK1, PLOD2, PLTP, PNMA8A,
POLE2, POSTN, PPP2R3C, PRC1, PRDX4, PRIM1, PRKD3, PROM1, PSMA3, PSMD6, PTEN, PTHLH, PTPN3, QPCT, RAC2, RAD51AP1, RAMP1, REG1A, REG1B, REG3A, RGS5, RIT1, RNASE6, RPL36AL, RRM2,
RWDD1, SAMM50, SAMSN1, SCG2, SDC2, SERPINB2, SESN1, SGCE, SHCBP1, SLC16A6, SLC35G2, SLC3A1, SLC47A1, SLC6A8, SNAI2, SNAP25, SPC25, SPINK1, SPRY1, SSBP2, SST, ST6GALNAC2, TAF9B, TANK, TBP,
TBX2, TCIM, TDO2, TDP2, TESC, TFPI, TFRC, THOC7, TIMM9, TMEM158, TMEM176A, TMEM176B, TMEM231, TMEM38B, TREM1, TTYH1, TUBB2B, UBA2, UBE2S, UCP2, USP1, VWF, WDR91

Down-regulated or lower (244):
RIN2, SEMA3C, EPHA2, STC2, CYP4B1, ABCC1, CD2, CLDN4, VPS28, PAK1, SOX4, SCGB2A2, MKNK2, ZNF160, KRT15, TMSB15A, CYCS, IL32, HLA-DQA1, COG7, STEAP1, MAMLD1, ARHGAP12, BUD23, TRAF4,
MXRA7, MACF1, PDZK1IP1, SFRP4, HSD17B6, CNTNAP2, EPHB2, UNC13B, SERHL2, CDKN2A, SPOCK1, KRT8, CD8A, CIAO3, AUTS2, PRR11, AXL, KCNS3, PHACTR4, INSIG1, PTGIS, ADCY9, CEACAM6, MID1IP1, FN1,
ZAP70, SLC1A1, KCNK1, NPIPB3, G0S2, COMP, CD3D, CAPG, LCK, NPR3, SLC39A8, ABHD6, YAP1, EMP3, THBS4, DNAJA3, SERINC3, BCL2, SLC16A2, CELF2, WWC3, LSM5, SLC38A2, CAV2, EZR,
TXNDC9, ZHX2, IFITM1, CAPN1, EIF2S3, PRTN3, TNFSF10, CDK14, NUPR1, NEFH, CSAD, NELL2, SHTN1, RABEP2, NBL1, ADH5, CST7, CAV1, FOSB, GALNT10, MGST3, TOX3, NKX2-1, FLNB, TSPAN5,
CAPN2, COL11A1, NDRG3, SAT1, SORD, JUP, PDIA3, KRT19, DEPTOR, SERPINE2, RAD23B, PRKCB, DSE, KIF5C, PGGHG, SLC38A1, AKAP9, SORL1, ESYT1, EFHD1, ELANE, GALNT7, PIP4K2A, BIK, ANXA1,
VLDLR, OLR1, ASS1, PSAP, SATB1, LAP3, CCR2, FAM171A1, INPP4A, CST6, BASP1, MAP4K4, EMP2, SPOP, KRT7, ACTA1, ANXA3, ZBTB20, LHFPL6, RTN4, LBH, TRH, ITGB1BP1, SCARB2, RUFY3,
PLAU, AMOTL2, STX3, ZFPM2, GZMK, SIRT3, VEGFA, DHRS2, TGFA, MYO6, STAR, PLAAT3, CX3CR1, TNFRSF21, CTH, LTBP2, COBL, VPS37B, NLRP2, TRIB3, COL10A1, GPRC5A, VCL, AZGP1, GATAD2A,
GRB10, ESR1, SCUBE2, INPP4B, IFITM3, VAMP8, MKNK1, SRRM2, ASNS, ALDH1A3, PCSK6, ANXA2, SH3BP4, TRIM36, LMO4, VAT1, DUSP5, EPHA3, WSB1, GSTZ1, ZNF117, ATP2B4, IRS2, TTC19, LMNB1,
NKX3-1, PPP1R13L, RCN1, AHNAK, DHCR24, MLPH, FSCN1, MSL2, FOXA1, MED13L, MEF2C, IL6ST, IER2, DOCK10, TIMP1, PXDN, ADIRF, CYFIP1, KLF2, C2CD2, MBNL2, SOX11, ITGA4, SCNN1A, KRT18,
ADRB2, CUX2, CCN1, AQP3, S100A10, FGF13, ABLIM1, SCGB1D2, DBN1, PRKCQ, FYB1, ALCAM, GPD1L, IKBKE, MSN, FGFR1, ZBTB10, ANXA6, NR3C1
